Set: HMMR
Species: Homo sapiens
Database: Harmonizome dataset LINCS L1000 CMAP CRISPR Knockout Consensus Signatures
Description: hyaluronan-mediated motility receptor (RHAMM). The protein encoded by this gene is involved in cell motility. It is expressed in breast tissue and together with other proteins, it forms a complex with BRCA1 and BRCA2, thus is potentially associated with higher risk of breast cancer. Alternatively spliced transcript variants encoding different isoforms have been noted for this gene. [provided by RefSeq, Dec 2008] (NCBI Entrez Gene Database, 3161)
Link: https://ncbi.nlm.nih.gov/gene/3161
Set type: gene perturbation
Association: gene-gene associations by differential expression of gene A following perturbation of gene B
Measurement: gene expression by L1000 assay

Increased expression (249):
DNAJA3, CPS1, RPS4Y1, SLIT2, FXYD6, TMSB15A, FABP4, NTS, OLFM1, C7, CDCA4, NID1, MEIS2, ANPEP, CPB1, CYBRD1, PBX1, TBC1D9, IKZF1, SCUBE2, PLAT, KANK2, SPRED2, CCL19, SIDT2,
TARDBP, LAMA4, ID1, SFRP1, TRMT5, PLPP3, DGKD, HNRNPA1, GPC3, PDE2A, BCHE, KIF20A, VWF, UGT2B28, RAPGEF5, CD36, HNRNPA3, MAT2A, FBXO5, LUC7L3, NUSAP1, CXCL14, THAP9-AS1, AGTR1, SLC35E2B,
OIP5, KCNK3, HNRNPD, SDC2, SPRY4, KIF14, MFAP2, DCLK1, RNPS1, SRSF1, NSD2, UGT2B15, LYZ, ATP2A3, ISL1, PNN, REEP1, LGALS13, ITPRID2, ACVR1B, PBK, FOXF1, NEIL3, CA2, TFDP1,
POLE2, NPY1R, MAGEA3, TFPI, ADH1C, NETO2, TFF1, SYBU, CDC42BPB, MYBL2, SPC25, KIF1B, DYNC1H1, TFF3, CST3, NDC80, ADCY3, ZNF423, PRKD3, HOXB2, PAFAH1B1, SRPX, C1orf115, LAMP5, SEPTIN10,
ETS2, LIG1, ELN, PCGF2, FANCL, NPM3, RAD51AP1, HLA-DPA1, SPRY1, PIK3C2B, CHEK1, PRC1, NR2F1, KLHL23, CD302, NRGN, ODC1, FANCI, HNRNPDL, CTBP1, SERPINF1, CYTH1, POGLUT2, TIMP1, MLPH,
HEY1, APLP2, GUSB, INPP5A, MSANTD2, SLC25A15, ITPR3, CAMKK2, SRSF7, AZGP1, CDH5, FOXE1, NUCLEOLIN, CACNA2D2, RHOBTB3, DHX15, SUB1, LANCL1, ACADVL, NBL1, OS9, NUDT9, RGS5, CPVL, PTCH1,
TSPAN13, CD34, NIT1, CXCR4, DCHS1, IGF1, RPS6KA5, BTBD3, HNRNPH3, DLGAP5, AOX1, DVL1, MTMR11, FZD6, BRD3, TIMELESS, HMGB2, NR2F2, HNRNPR, CCNE2, NSMCE4A, FUBP1, OGFOD3, TMEM106C, SPARCL1,
SETD1B, FANCG, FADS1, RNF138, KIF18B, PTDSS1, PAN2, NCAPG, HNRNPA2B1, CDC25B, NADK, PCDH17, CROCCP2, ASF1B, ZWINT, RASIP1, ARNT2, RERE, APLNR, POLA2, TPR, AKR7A3, ACYP1, PIK3R1, CD40,
HNRNPM, MOXD1, TNC, BST2, HSD17B2, POLE, UAP1, NCAPD3, CYP2C9, IRS1, WDFY3, ANKS1A, NAXD, FASN, PSRC1, NBPF10, KLF2, CIRBP, FBN2, AGR2, TCFL5, HAT1, HHEX, ARGLU1, CEBPA,
PRKDC, PRMT1, ADH1B, VPS28, COL15A1, GATM, KIF15, CNNM3, MMP2, SMCHD1, MSH2, ATP1A1, RNASEH2A, EDRF1, RAMP3, HMGN2, ADD3, ELAC2, CCL21, COL3A1, MTUS1, ANP32A, TIA1, CDCA3

Decreased expression (249):
ATP6V1D, CRYAB, PDZK1IP1, MMP7, SLPI, S100A10, LITAF, BBOX1, CHAC1, TNFSF10, TACSTD2, LXN, AMIGO2, ZNF91, VAMP8, NPIPB3, LCN2, SLC2A5, HTRA1, DEFB1, UPP1, HSPA1A, H2BC5, MT1X, H2AC6,
S100A11, LGALS3, BPGM, CHI3L1, LSM5, CXCL13, SIRT3, SERPINB1, KLK10, IFI27, PLEKHB1, TNFRSF12A, COG7, CTSD, ADM, CD59, TUBB2A, TIMM22, RCAN1, CRYBG1, MICAL2, ALOX5AP, IKBKE, ASNS, GBP2,
PLS3, ZNF430, DNAJB9, OPTN, LBH, RGCC, CD9, SPINT2, KRT14, INAVA, ABLIM1, GADD45A, S100A8, RBM34, PLK2, BAMBI, UCHL1, PLAAT3, PI3, TRIM29, ZNF394, HBD, ZNF44, LAT2, SH3BGR,
IL18, RHCG, CXCL5, TAX1BP3, BIK, MFAP3L, CHI3L2, BTF3P11, ELF3, HMOX1, HACD2, ZNF652, CAPG, METRN, ECM1, ARG2, ZKSCAN1, CNOT4, VAV3, IFRD1, IFIT3, MAP9, ATP8B1, ZMAT3, PMEPA1,
SPRR3, DDIT3, KRT5, BCL2A1, MXRA7, HOPX, SYNE1, CALB1, SLC6A14, CRISP3, EPS8L2, PTK2B, ASS1, PEG10, SLC2A1, IGLL1, CLTB, DENND1B, CNIH4, CRK, THBS2, AMACR, ATP6V0E1, IFI6, PHLDA2,
TRAPPC6A, ZBED2, CST1, QRSL1, RALA, ARHGEF3, SEL1L3, CA12, SPINK2, HSPB1, SQSTM1, ZNF195, RRAGD, ADAT1, LRRC37A3, CRCT1, PERP, BCL2L1, S100A9, TCAF1, RAB11FIP1, ATP8B4, PPM1H, FABP5, RIOK3,
TUFT1, IL1B, ALAS2, MAP1LC3B, HSPH1, SLN, PYCARD, CSTA, UBE2L6, TNS3, BLNK, CXCL8, PRRG4, PFDN4, SAMD9, MOSPD1, AMPD3, FOLR1, ANXA2P2, MVP, SPINK1, AOC1, CREB3L2, TFPI2, TLR4,
ARL6IP5, ITGAM, RRAGC, REL, PLAAT4, NEU1, PPP1R15A, RFTN1, TPM4, GADD45B, RNF167, PKM, CLEC2B, H2BC12, EIF2S3, VPREB1, DCLRE1C, KCNJ16, RBM47, MET, GALNT1, GALNT3, KCTD12, CLDN7, TENT5C,
IFITM1, SLC7A5, MRPL33, GNAS, SLC14A1, MRPS33, BHLHE41, MAMLD1, MAGT1, NEDD9, NT5E, DNAJB6, KLK5, RTP4, GTF2H3, ZIC1, RIT1, MFGE8, MAL, ATF3, SLC4A1, PDHX, MMP12, SCEL, MMP9,
ZNF277, ABHD11, MB, AMOTL2, INPP4B, CCNA2, CEACAM1, H1-2, SOX10, SFRP4, ATP5F1C, ZNF721, ZNF271P, ANXA1, ATP6V1E1, SERPINA5, ACLY, RUBCNL, XPO7, ARID5B, PRPF18, GABRP, IRF7, SSR3
